Organism: Homo sapiens
Source: Harmonizome dataset LINCS L1000 CMAP Signatures of Differentially Expressed Genes for Small Molecules
Set type: small molecule perturbation
Association: gene-small molecule associations by differential expression of gene following small molecule perturbation
Measurement: gene expression by L1000 assay

Increased expression (34):
1060P11.3, A2M, ACSL3, BTG2, CD1E, CD8A, CELF2, CHI3L1, CXCL9, CYP51A1, DCN, DHCR7, ETS2, EZR, FDFT1, FYB1, G0S2, HMGCS1, HSPB8, IDI1, INSIG1, ITGB2, LCN2, LDLR, LPAR6,
MMP9, MSMO1, PEG3, PLBD1, PLEKHJ1, PTGDS, PTPRC, SQLE, TUBB2A

Decreased expression (15):
- ABCC5 (ATP binding cassette subfamily C member 5)
- AKR1C3 (aldo-keto reductase family 1 member C3)
- CNOT4 (CCR4-NOT transcription complex subunit 4)
- DST (dystonin)
- ERBB2 (erb-b2 receptor tyrosine kinase 2)
- GRIA2 (glutamate ionotropic receptor AMPA type subunit 2)
- IRS2 (insulin receptor substrate 2)
- KRT7 (keratin 7)
- LAMA3 (laminin subunit alpha 3)
- MRTFB (myocardin related transcription factor B)
- PIK3R1 (phosphoinositide-3-kinase regulatory subunit 1)
- PPL (periplakin)
- RXYLT1 (ribitol xylosyltransferase 1)
- SPTBN1 (spectrin beta, non-erythrocytic 1)
- UBE3C (ubiquitin protein ligase E3C)

Set: BRD-K53423944_6-[4-(3-chlorophenyl)piperazin-1-yl]-3-cyclohexylpyrimidine-2,4(1H,3H)-dione_VCAP_6.0_h_10.0_um
